# BA-51-DL54_0.1uM

Organism: Homo sapiens
Source: Harmonizome dataset NIBR DRUG-seq U2OS MoA Box Gene Expression Profiles
Set type: drug perturbation
Association: gene-drug perturbation associations by differential expression of gene following drug perturbation
Measurement: gene expression by RNA-seq

Dose=0.1uM, 6-Methyl-5-(2-(trifluoromethyl)phenyl)-1H-indazole, TRPA1 antagonist targeting TRPA1 (Novartis, 90645460)

Increased expression (3):
MT1E RPL31 TMA7

Decreased expression (1):
MYL6

Link: https://pubchem.ncbi.nlm.nih.gov/compound/90645460
